# BRD-K93080877_Ala-Ala-Phe-CMK_A375_6.0_h_10.0_um

Organism: Homo sapiens
Source: Harmonizome dataset LINCS L1000 CMAP Signatures of Differentially Expressed Genes for Small Molecules
Set type: small molecule perturbation
Association: gene-small molecule associations by differential expression of gene following small molecule perturbation
Measurement: gene expression by L1000 assay

Increased expression (65):
FABP4, PSAP, LXN, RGCC, NXN, HSP90AB1, RANBP9, CRISP3, ATF3, EPHX1, CTSK, SOD2, CD163, GCLC, GPM6B, TXNRD1, SNAI2, IER5, SERPINF1, BCL6, EXT1, NQO1, ME1, CTNND1, HSPA6,
ADM, 1060P11.3, HMOX1, PLA2G4A, GCLM, KRT15, PIR, ZFP36L1, GJA1, IFRD1, MUC5B, DENND1B, PDGFRA, PAPSS2, MEST, P3H2, SGCE, CA2, SLC7A11, TXNL4B, FCGBP, SQSTM1, PIK3CA, RTN2, SLC7A7,
TM4SF1, SCGB2A1, FILIP1L, TKT, HSPA1A, S100A8, GREM1, CRABP2, MN1, FTH1, KCNJ2, FEZ1, PRKAR2B, CHI3L1, CPE

Decreased expression (35):
ADGRE5, NPY, ALCAM, CCNF, TNC, SLC3A1, NPR3, NETO2, HOXC6, PPARG, TMX4, TSEN2, EREG, EIF5B, CD24, CAMK2N1, SLC27A2, SORL1, S100A2, CHGB, NR2F2, ABHD2, AREG, TGFBR2, QDPR,
CCND1, NNMT, CSGALNACT1, NR2F6, CHMP6, TCN1, STOM, IGFBP3, L1CAM, TFAP2B
